# AB-66-IL06_0.1uM

Organism: Homo sapiens
Source: Harmonizome dataset NIBR DRUG-seq U2OS MoA Box Gene Expression Profiles
Set type: drug perturbation
Association: gene-drug perturbation associations by differential expression of gene following drug perturbation
Measurement: gene expression by RNA-seq

Dose=0.1uM, N-[2-[4-[[[2-[(Hydroxyamino)carbonyl]-4,6-dimethylphenyl](phenylmethyl)amino]sulfonyl]phenoxy]ethyl]-2-benzofurancarboxamide, Angiogenesis Inhibitors;MMP-13 (Collagenase 3) Inhibitors targeting MMP13 (Novartis, 9830392)

Increased expression (7):
- NME1 (NME/NM23 nucleoside diphosphate kinase 1)
- RPL31 (ribosomal protein L31)
- BLVRB (biliverdin reductase B)
- NDUFB10 (NADH:ubiquinone oxidoreductase subunit B10)
- THOC6 (THO complex subunit 6)
- RPLP2 (ribosomal protein lateral stalk subunit P2)
- PHPT1 (phosphohistidine phosphatase 1)

Decreased expression (3):
SARS2, COPS7B, SERGEF

Link: https://pubchem.ncbi.nlm.nih.gov/compound/9830392
